# digitoxin

Organism: Homo sapiens
Source: Harmonizome dataset LINCS L1000 CMAP Chemical Perturbation Consensus Signatures
Set type: small molecule perturbation
Association: gene-small molecule associations by differential expression of gene following small molecule perturbation
Measurement: gene expression by L1000 assay

Decreased expression (1):
- CCT4 (chaperonin containing TCP1 subunit 4)
